Cytarabine (hydrochloride)_A-172
Homo sapiens, Harmonizome dataset Tahoe Therapeutics Tahoe 100M Perturbation Atlas

Cytarabine (hydrochloride) perturbation in A-172 cell line (Tahoe Therapeutics)

Set type: drug perturbation
Association: gene-drug perturbation associations by differential expression of gene following drug perturbation
Measurement: gene expression by RNA-seq

Increased expression (100):
- MDM2 (MDM2 proto-oncogene)
- FBN1 (fibrillin 1)
- COL5A2 (collagen type V alpha 2 chain)
- AKT3 (AKT serine/threonine kinase 3)
- TRIO (trio Rho guanine nucleotide exchange factor)
- ATP13A3 (ATPase 13A3)
- ABCA1 (ATP binding cassette subfamily A member 1)
- DST (dystonin)
- POTEF (POTE ankyrin domain family member F)
- HDAC9 (histone deacetylase 9)
- FNDC3B (fibronectin type III domain containing 3B)
- SOD2 (superoxide dismutase 2)
- TNIP1 (TNFAIP3 interacting protein 1)
- PICALM (phosphatidylinositol binding clathrin assembly protein)
- HIVEP2 (HIVEP zinc finger 2)
- ASCC3 (activating signal cointegrator 1 complex subunit 3)
- OGA (O-GlcNAcase)
- DCBLD2 (discoidin, CUB and LCCL domain containing 2)
- MYH9 (myosin heavy chain 9)
- ADAM17 (ADAM metallopeptidase domain 17)
- YWHAQ (tyrosine 3-monooxygenase/tryptophan 5-monooxygenase activation protein theta)
- XPO1 (exportin 1)
- APP (amyloid beta precursor protein)
- FCHSD2 (FCH and double SH3 domains 2)
- RUNX1 (RUNX family transcription factor 1)
- CDH13 (cadherin 13)
- WTAP (WT1 associated protein)
- GLS2 (glutaminase 2)
- MACF1 (microtubule actin crosslinking factor 1)
- MSI2 (musashi RNA binding protein 2)
- TRIM22 (tripartite motif containing 22)
- CD109 (CD109 molecule)
- COL7A1 (collagen type VII alpha 1 chain)
- MSN (moesin)
- TPM3 (tropomyosin 3)
- KCNMA1 (potassium calcium-activated channel subfamily M alpha 1)
- ADAM9 (ADAM metallopeptidase domain 9)
- HSP90AB1 (heat shock protein 90 alpha family class B member 1)
- REV3L (REV3 like, DNA directed polymerase zeta catalytic subunit)
- ZMAT3 (zinc finger matrin-type 3)
- PDK3 (pyruvate dehydrogenase kinase 3)
- SDK1 (sidekick cell adhesion molecule 1)
- ZNF292 (zinc finger protein 292)
- ANKRD10 (ankyrin repeat domain 10)
- KDM6A (lysine demethylase 6A)
- PCBP2 (poly(rC) binding protein 2)
- CYLD (CYLD lysine 63 deubiquitinase)
- HELZ (helicase with zinc finger)
- PHC3 (polyhomeotic homolog 3)
- DDB2 (damage specific DNA binding protein 2)
- DENND5A (DENN domain containing 5A)
- NCKAP1 (NCK associated protein 1)
- PPM1D (protein phosphatase, Mg2+/Mn2+ dependent 1D)
- FRMD4A (FERM domain containing 4A)
- UBA6 (ubiquitin like modifier activating enzyme 6)
- NBAS (NBAS subunit of NRZ tethering complex)
- SPAG9 (sperm associated antigen 9)
- SPTBN1 (spectrin beta, non-erythrocytic 1)
- LAMC1 (laminin subunit gamma 1)
- SLC39A11 (solute carrier family 39 member 11)
- KIFAP3 (kinesin associated protein 3)
- SLC5A3 (solute carrier family 5 member 3)
- PUM2 (pumilio RNA binding family member 2)
- CDC42BPA (CDC42 binding protein kinase alpha)
- LRRFIP2 (LRR binding FLII interacting protein 2)
- EEF1A1 (eukaryotic translation elongation factor 1 alpha 1)
- MAP4K4 (mitogen-activated protein kinase kinase kinase kinase 4)
- FAM168A (family with sequence similarity 168 member A)
- USP9X (ubiquitin specific peptidase 9 X-linked)
- ABTB2 (ankyrin repeat and BTB domain containing 2)
- MYOF (myoferlin)
- MARCHF6 (membrane associated ring-CH-type finger 6)
- YEATS2 (YEATS domain containing 2)
- MBNL2 (muscleblind like splicing regulator 2)
- TNFRSF10B (TNF receptor superfamily member 10b)
- MYL6 (myosin light chain 6)
- CDPF1 (cysteine rich DPF motif domain containing 1)
- ATP2C1 (ATPase secretory pathway Ca2+ transporting 1)
- DHX9 (DExH-box helicase 9)
- ANKRD36 (ankyrin repeat domain 36)
- SBF2 (SET binding factor 2)
- CDC73 (cell division cycle 73)
- RICTOR (RPTOR independent companion of MTOR complex 2)
- PTK2 (protein tyrosine kinase 2)
- NUP58 (nucleoporin 58)
- ADAM19 (ADAM metallopeptidase domain 19)
- ITGAV (integrin subunit alpha V)
- PDE4D (phosphodiesterase 4D)
- FXR1 (FMR1 autosomal homolog 1)
- EGLN1 (egl-9 family hypoxia inducible factor 1)
- WAC (WW domain containing adaptor with coiled-coil)
- FNIP1 (folliculin interacting protein 1)
- TLE4 (TLE family member 4, transcriptional corepressor)
- CSNK1G1 (casein kinase 1 gamma 1)
- OSBPL3 (oxysterol binding protein like 3)
- NPM1 (nucleophosmin 1)
- MEF2A (myocyte enhancer factor 2A)
- ANO6 (anoctamin 6)
- HUWE1 (HECT, UBA and WWE domain containing E3 ubiquitin protein ligase 1)
- DYRK1A (dual specificity tyrosine phosphorylation regulated kinase 1A)

Decreased expression (100):
- VIM (vimentin)
- TMSB10 (thymosin beta 10)
- GAPDH (glyceraldehyde-3-phosphate dehydrogenase)
- MT2A (metallothionein 2A)
- AKAP12 (A-kinase anchoring protein 12)
- HSPA5 (heat shock protein family A (Hsp70) member 5)
- NDRG1 (N-myc downstream regulated 1)
- S100A10 (S100 calcium binding protein A10)
- CSTB (cystatin B)
- IGFBP3 (insulin like growth factor binding protein 3)
- LOX (lysyl oxidase)
- LMNA (lamin A/C)
- PTMA (prothymosin alpha)
- PODXL (podocalyxin like)
- HLA-B (major histocompatibility complex, class I, B)
- MARCKS (myristoylated alanine rich protein kinase C substrate)
- S100A6 (S100 calcium binding protein A6)
- PLAT (plasminogen activator, tissue type)
- IFITM3 (interferon induced transmembrane protein 3)
- FTL (ferritin light chain)
- ANXA2 (annexin A2)
- HSP90B1 (heat shock protein 90 beta family member 1)
- MYADM (myeloid associated differentiation marker)
- TPT1 (tumor protein, translationally-controlled 1)
- B2M (beta-2-microglobulin)
- SPARC (secreted protein acidic and cysteine rich)
- EIF1 (eukaryotic translation initiation factor 1)
- DLG1 (discs large MAGUK scaffold protein 1)
- IFITM1 (interferon induced transmembrane protein 1)
- UBC (ubiquitin C)
- LOC112694756 (uncharaterized LOC112694756)
- STC1 (stanniocalcin 1)
- ZFP36L1 (ZFP36 like 1 zinc finger CCCH-type)
- LGALS1 (galectin 1)
- SLC38A1 (solute carrier family 38 member 1)
- CAVIN1 (caveolae associated protein 1)
- CALM1 (calmodulin 1)
- RRBP1 (ribosome binding protein 1)
- IRF2BP2 (interferon regulatory factor 2 binding protein 2)
- ARL6IP1 (ARL6 interacting reticulophagy regulator 1)
- CD44 (CD44 molecule (IN blood group))
- RPL28 (ribosomal protein L28)
- RPLP1 (ribosomal protein lateral stalk subunit P1)
- HLA-C (major histocompatibility complex, class I, C)
- LOXL2 (lysyl oxidase like 2)
- SQSTM1 (sequestosome 1)
- RPL35A (ribosomal protein L35a)
- MT1X (metallothionein 1X)
- RPS8 (ribosomal protein S8)
- RABGEF1 (RAB guanine nucleotide exchange factor 1)
- GNAS (GNAS complex locus)
- SEC61G (SEC61 translocon subunit gamma)
- RSAD2 (radical S-adenosyl methionine domain containing 2)
- RPS24 (ribosomal protein S24)
- CENPF (centromere protein F)
- PKM (pyruvate kinase M1/2)
- RPLP2 (ribosomal protein lateral stalk subunit P2)
- CCND1 (cyclin D1)
- TUBB4B (tubulin beta 4B class IVb)
- IFI6 (interferon alpha inducible protein 6)
- TAGLN2 (transgelin 2)
- RPL12 (ribosomal protein L12)
- RPS6 (ribosomal protein S6)
- BSG (basigin (Ok blood group))
- RPL34 (ribosomal protein L34)
- TPM4 (tropomyosin 4)
- RPS19 (ribosomal protein S19)
- CD99 (CD99 molecule (Xg blood group))
- CALR (calreticulin)
- RPL23 (ribosomal protein L23)
- HSPB1 (heat shock protein family B (small) member 1)
- RPL36 (ribosomal protein L36)
- CALM2 (calmodulin 2)
- S100A11 (S100 calcium binding protein A11)
- PRSS23 (serine protease 23)
- TM4SF1 (transmembrane 4 L six family member 1)
- MAP1B (microtubule associated protein 1B)
- TIMP2 (TIMP metallopeptidase inhibitor 2)
- FLNB (filamin B)
- RPL32 (ribosomal protein L32)
- RPS27A (ribosomal protein S27a)
- TUBB (tubulin beta class I)
- S100A4 (S100 calcium binding protein A4)
- ARL4C (ARF like GTPase 4C)
- PFN1 (profilin 1)
- KLF6 (KLF transcription factor 6)
- TOP2A (DNA topoisomerase II alpha)
- VDAC1 (voltage dependent anion channel 1)
- RPL37A (ribosomal protein L37a)
- S100A9 (S100 calcium binding protein A9)
- PLAUR (plasminogen activator, urokinase receptor)
- RPS3 (ribosomal protein S3)
- GNAI2 (G protein subunit alpha i2)
- RACK1 (receptor for activated C kinase 1)
- SCD (stearoyl-CoA desaturase)
- SLC38A2 (solute carrier family 38 member 2)
- RPL31 (ribosomal protein L31)
- IFIT3 (interferon induced protein with tetratricopeptide repeats 3)
- HS3ST3A1 (heparan sulfate-glucosamine 3-sulfotransferase 3A1)
- SERPINE2 (serpin family E member 2)
